CPC020 HT29 6H-iproniazide phosphate-10.0
Homo sapiens, Enrichr library LINCS L1000 Chem Pert

Set type: genes differentially expressed after treatment with a drug or compound
Resource: https://clue.io/

Up-regulated or higher (33):
NBR1 ZNF783 MEIS3P1 HUS1 MT1G DNM1L CTTN DTX2 CTSE ID4 LOX CD40 RTN3 RNMT ZNHIT6 PNLIPRP2 FERMT2 LRPAP1 GMFB TANC2 TCEAL4 ZNF79 ATP2B1 TBC1D1 SRCAP
IL16 INTS9 WASHC3 MTMR7 ZNHIT2 LOC100499177 MAP2K2 NCR3

Down-regulated or lower (13):
- TFDP1 (transcription factor Dp-1)
- GABRA4 (gamma-aminobutyric acid type A receptor subunit alpha4)
- ZNF91 (zinc finger protein 91)
- RETREG2 (reticulophagy regulator family member 2)
- RRP1B (ribosomal RNA processing 1B)
- ASMT (acetylserotonin O-methyltransferase)
- CIB2 (calcium and integrin binding family member 2)
- HEMK1 (HemK methyltransferase 1, mitochondrial release factors N(5)-glutamine)
- AQP1 (aquaporin 1 (Colton blood group))
- RAB27A (RAB27A, member RAS oncogene family)
- ERBB3 (erb-b2 receptor tyrosine kinase 3)
- ABHD5 (abhydrolase domain containing 5, lysophosphatidic acid acyltransferase)
- ZNF862 (zinc finger protein 862)
